Screen: Cell-essential genes in NCI-H2172
Species: Homo sapiens
Database: BioGRID ORCS
Description: To identify gene hits at an FDR < 0.05, ORCS estimated FDRs for the CERES Avana dataset using customized gold-standard positive and negative sets of genes. The custom positive set included genes essential in at least 90% of cell lines in both the CERES Avana dataset (PMID:29083409) and the 10 lines included in Bertomeu et al. (PMID:29038160). The custom negative set included genes essential in zero cell lines from one of the two datasets and in <=10% of the other dataset.
Cells: NCI-H2172 (Lung Cancer Cell Line)
Setup: Timecourse, 21 Days
Phenotype: cell proliferation
Library: Avana (CRISPRn, knockout, Cas9)
Format: Pool, negative selection
Genes scored: 17670
Analysis: CERES
Hit criterion: Score.2 (FDR) < 0.05
Study: Meyers RM (2017), PMID 29083409

Hits (2199):
SNRPD1, CCT3, PSMA1, BUB3, WEE1, GINS2, SMU1, COPB1, RPL23, SBDS, RAN, PSMB3, LUC7L3, PSMA6, WDR43, RPS11, SNRNP200, MED30, POLR2L, VCP, PRPF8, POLR3A, NOP2, TXNL4A, ANKLE2,
FAU, RPL7, CDC16, RUVBL1, GUK1, TBC1D3C, KPNB1, RPL4, EEF2, RPL12, NCBP2, RPS20, PHF5A, RPL27, SPC24, DBR1, DTYMK, CDC45, KIF11, FARSB, DDX49, ANAPC11, UTP4, TUBB, SMN2,
ETF1, LSM2, YRDC, YARS1, PUF60, RPL18, PDRG1, SF3A1, SS18L2, AARS1, PSMA5, ALG11, NIP7, CDC123, AIRIM, CDK1, PRPF19, PLK1, MAK16, SNRPF, RPL10A, HNRNPK, RBM22, CIAO3, RNGTT,
SNRPB, GINS1, SF3B5, MED8, ATP6V0C, POLR2J, SYS1, NOP58, WDR18, ATP6V1B2, NSF, RPL37, CHD4, LTO1, CHAF1B, RPL3, HSPA9, RRM1, UBL5, RPS9, POLR2A, RNPC3, RFC2, THAP1, EIF2S1,
TRIAP1, RPL19, TRMT112, TRNT1, CHMP6, EIF3A, METTL16, CDC23, XPO1, DDX55, BUD31, WDR82, CDAN1, YARS2, SF1, PCNA, VPS25, POLR2D, POLR2E, COPA, SRSF2, SUPV3L1, PMPCA, PRELID1, COPB2,
SRSF7, U2AF1, PSMA2, DDX10, ZMAT2, MTREX, PPWD1, DHDDS, WDR55, TOP2A, POLR1C, POLR2I, BRF2, RPL24, DYNLRB1, CDC7, DDB1, CLNS1A, RPL11, SUPT6H, COPS5, RABGGTB, TIMELESS, PSMA3, UBTF,
TCP1, THOC7, CENATAC, NOP16, PSMD14, PAFAH1B1, DPAGT1, ARL2, ATP6V1F, RSL24D1, PSMA7, ISCU, RCC1, RACK1, PSMD7, RPL9, BUB1B, TSR1, POLE2, NARS1, CDC20, PSMD6, EIF3CL, EIF2B3, SCAP,
DDX56, INTS9, RPL31, ECD, RPL18A, XAB2, EIF4A3, CDK7, CCT4, RPS15A, PDCD11, SF3B4, DHX37, PRPF31, UTP15, ERH, DONSON, RRM2, SARS1, NCAPG, SNRPD2, TAMM41, RPS14, TIMM10, RPP21,
TRRAP, NACA, XRCC6, RPL32, PSMB5, FCF1, LONP1, CTCF, SF3A3, PRPF38A, DNAJC17, POLR2B, RPS16, CDCA8, PSMB6, RPLP2, SRSF11, ATP1A1, POLR3H, CDK9, NEDD8, MMS22L, CKAP5, SRSF3, DDX41,
PELP1, PSMD4, RPS29, ARCN1, RUVBL2, PSMB4, SNU13, POLE, RACGAP1, CPSF4, NOP56, ESPL1, TONSL, MYC, PSMD3, MRPL21, RPL37A, ACTL6A, CLTC, DDX47, SNRPA1, SF3A2, URB1, GTF2B, COPS6,
AURKB, POP5, RFC3, QARS1, CIAO1, GNL2, WDR75, CNOT3, POLR3K, TINF2, NCAPG2, RPS13, TARS2, EXOSC8, MCM7, NOL10, COPG1, MTOR, HARS1, SFPQ, PCBP1, TUT1, TAF6, NIFK, CDC5L,
CHCHD4, LRR1, HAUS1, POLR3B, NCBP1, BUD23, RPL14, RPL35, PSMC3, RPL5, DTL, NCAPH2, ATP6V0B, SNRNP25, MCM5, CDC27, ELP6, POLR1A, DHX15, NUP85, RPA1, INTS3, SOD1, KIF23, ATP6V1A,
UBR4, ELP5, MED11, SMC2, PPP2R1A, RPS8, CLP1, DDX54, CWC22, FBL, NCAPD3, SNAPC1, RBM25, DYNC1I2, CCT2, XRN2, LYRM4, LETM1, NFS1, ZPR1, RPLP0, SF3B3, HINFP, PRMT1, BANF1,
BYSL, SNAPC5, OSGEP, GEMIN5, NUDT21, ARIH1, UTP3, MAD2L2, WDR74, ECT2, CDC6, GPN1, POLD3, GGPS1, DHX33, ORC6, PHB1, MRPL10, SEC13, PSMC5, RSL1D1, DUT, EIF3I, GRPEL1, PNPT1,
SEH1L, SAP30BP, PAM16, TARS1, MTBP, RPL8, WDR5, NOL6, INTS11, RPL27A, SNRPE, PFDN2, CARS1, PCF11, CPSF1, MARS1, IMP4, PDCD2, KARS1, PAK1IP1, MRPL38, LSM8, GTPBP4, SPOUT1, GPN3,
MDN1, SRP54, CFAP298, RPS27A, GTF2A2, ATP2A2, DYNC1H1, NELFB, UTP20, CHAF1A, TUBA1C, YJU2, EIF3G, BIRC5, RPL26, NPLOC4, EIF1AD, FASN, BMS1, SON, ELOB, RPA2, VARS1, TAF1C, PGD,
EIF3M, UFM1, RPL17, RRP12, SDE2, TRAPPC1, ERCC2, SLC39A7, RTCB, NUTF2, MTPAP, SNRPC, SSU72, PWP2, TPX2, NUS1, RPL36, RAE1, U2AF2, SNRNP35, WBP11, NEDD1, SAE1, CRCP, SMC4,
SNAPC2, TRAPPC3, EIF3B, KRR1, EIF3E, EIF3D, RPS3, ADSL, COPS3, IARS1, RBM8A, IARS2, ZBTB11, GSPT1, RBMXL1, SOD2, FOXD4, ELAC2, PES1, RBBP5, POLR2H, MASTL, GPN2, TMA16, SNRNP70,
MED18, RRS1, DNM1L, MRPS6, NUP93, NDUFS5, SNRNP27, CSTF1, PPA1, SUPT5H, NHP2, SRSF1, SBNO1, UBE2N, ANAPC1, ATP6V1G1, MRPS23, CENPN, POLR3F, CSE1L, EXOSC4, WDR12, PSMA4, RPS6, DPH3,
MRPL33, TUBGCP2, RBM19, HNRNPH1, HAUS5, PGS1, CCNA2, NSA2, TOMM22, TTC27, EXOSC6, ANAPC4, RPP14, ARF1, PRC1, SNRPG, GTF3A, CPSF2, SEC61G, NLE1, CHEK1, YKT6, PSMG4, CEBPZ, UFD1,
ROMO1, CENPW, RBM39, SNRPD3, NAA50, MCM4, MRPL43, PMPCB, AURKA, RPS23, RPAIN, CIAO2B, GMPS, TBC1D3H, PFDN1, EARS2, SLU7, UPF2, RPS18, SDHB, FBXO5, PRPF38B, SRBD1, EBNA1BP2, HMGCS1,
TERF2, NAA15, TAF7, MRPL39, PSMB2, HSPD1, NOC4L, KRABD5, GARS1, NMT1, HYOU1, ELP3, USP36, TNPO3, PPAN, NXF1, NOP10, RPL13, PRIM1, PDCD6IP, TRPM7, LRPPRC, CENPK, DCTN6, RPS19,
POLR1F, RFC5, PDE12, MARS2, SGO1, ABCE1, CDIPT, MRPS16, DDX42, NCAPD2, BOP1, FARS2, RBM14, RPL15, BORA, SSRP1, CRLS1, RPAP1, BCS1L, USPL1, PTPN23, RMP64, FDXR, NUP133, CUL1,
NOL9, TUBGCP4, AFG3L2, POLR2C, IK, RPL7A, RPS28, MRPL4, USP5, ANAPC2, DHX8, RPP40, EXOSC10, PSMB7, ALG14, SAP18, ARMC7, RPS25, NOP14, NMD3, RPL38, DNAJC11, VPS18, PRORP, CYC1,
IMP3, SMC3, UQCRC2, COA7, RPS24, GPS1, KCMF1, UBE2M, POLR1B, HEATR1, ZNHIT2, CRNKL1, PRPF6, PCID2, ACO2, LSM7, RPTOR, RPF2, SRSF10, RPA3, LARS2, ALDOA, EIF2B1, ELL, MRPL18,
HARS2, MED4, TRMT10C, VPS41, MCM2, SYF2, EPRS1, KRI1, RPS15, ESF1, CHERP, NVL, WDR7, MRPL12, RFT1, RBBP6, ATP5F1D, RRP15, NUF2, RPL6, NOL12, CDT1, CDCA5, HNRNPU, TRAPPC11,
RAD21, SACM1L, SEC61A1, TANGO6, NDUFS1, TUBGCP3, AK6, MPHOSPH10, TUBA1B, POLD1, ATR, PFDN6, ZNF830, WARS1, ISY1, PMF1, PSMD12, ZNHIT3, RABGGTA, TIMM44, GNB1L, KIN, NOB1, DDX11, VHL,
UBA2, TLN1, NOP9, UQCRH, TBCD, PHB2, NAT10, SKA3, TUBG1, TRAPPC4, TTI2, WDR1, EFTUD2, RPS17, TUBGCP5, TSPYL5, MRPL53, COPS4, CYCS, POLR2G, WNK1, RPS12, MRPS21, AP2M1, C1QBP,
GAPDH, COPS8, DARS1, RAD51, SF3B6, RAD9A, ITGAV, NDOR1, CCT6A, PAXBP1, CACTIN, PSMD13, RRN3, TAF5, DHPS, SNAPC3, SMARCB1, CCT8, TBCC, COG3, TARDBP, PIK3C3, BRIX1, CSNK2B, DAD1,
TPR, ZNF207, LTV1, RPL23A, RRP7A, PCBP2, DIS3, BANP, GEMIN6, POLR2K, AQR, MFAP1, RIOK2, AP2S1, SDHD, TBL3, NUP205, ABCF1, TFRC, MIS18A, LSM6, BCLAF1, TWNK, SF3B2, THOC3,
PPP2CA, SRP14, VPS28, SRRM1, ATP6V1E1, INTS5, MBTPS1, SF3B1, ARFRP1, HSPA5, PI4KA, DMAP1, COPZ1, H3C15, ALG1, WDR77, RARS2, SNW1, MAGOH, SNRNP40, EIF2B2, ANAPC15, PYROXD1, EXOSC5, TOP3A,
ALG2, GFM1, POLR2F, MYBBP1A, TTI1, MMS19, TRAPPC8, PTCD3, GRWD1, DNAAF10, MAD2L1, SENP6, RPS7, GNL3, EXOSC2, PRPF40A, TBCB, HAUS6, PPP1R8, RPLP1, DNAJC9, MRPL41, METTL14, MRPL13, UBAP1,
EMC3, AHCY, OIP5, PSMD1, HNRNPC, RPS3A, NAE1, CDC37, DAP3, RPP30, SASS6, PLRG1, SLC25A3, NMNAT1, BRD4, DCLRE1B, SMG1, DDOST, EIF3F, MED22, SMNDC1, CCNH, MRPS25, TELO2, WDR3,
COX7C, DDX20, TBCA, GTF2H4, CNIH4, NDC80, INCENP, GINS4, ACTR2, LSG1, POLRMT, ELP1, CHCHD1, EIF5, MRPL45, RPS2, CTNNBL1, SRFBP1, PPP4C, EXOSC7, SYMPK, AFG2B, RAD17, NOP53, MED21,
NUBP2, HSPE1, TTC1, MRPS24, MRPL20, PTPMT1, NUCLEOLIN, MSTO1, EIF4E, IPO11, SFSWAP, URI1, HAUS3, GTF2E1, ILF2, COQ4, SKP1, ST20-MTHFS, MRPL49, TGS1, VMP1, GMPPB, CAPZB, ILF3, PSMD11,
TRAPPC5, VMA12, GBF1, QRSL1, MRPL34, UBE2L3, SNF8, NDUFB3, MRM2, MRPL32, UQCRC1, SKP2, MRPS14, TFIP11, HNRNPM, IPO7, UBE2I, TIMM13, MRPS35, THG1L, CPSF3, CDC73, CCT5, COX6C, MRPL28,
TUBB8, ATP5F1A, ATP5PB, VPS33A, SSBP1, POLR3C, TFB2M, FEN1, GOSR2, UQCRB, POTEG, RBM28, PRPF3, ZMAT5, RBM48, BRF1, RRP1, PKMYT1, KANSL3, RPL34, TTC4, PREB, CMTR1, SHQ1, SART3,
TMED7, AHCTF1, CHMP2A, SPDL1, PPIL4, DHX30, ATP5F1B, DDX24, UBA5, NOL11, MFN2, PHAX, TSG101, VARS2, TMED2, MPV17L2, TXNL4B, ATP6V1H, RPN1, DDX21, POP7, SUPT16H, EIF4G1, DDX23, ATRIP,
DDX18, TTK, RBM17, TSEN2, MRPS31, MRPL17, STX5, PPP1R10, GEMIN4, USP8, DCTN3, UFL1, SRP72, TOMM40, POLR1H, MCL1, PABPN1, MED17, TICRR, MRPL16, SURF6, COPS2, CTDP1, PSMC2, MICOS10,
GFER, ATP5ME, VMA22, MCM3AP, MRTO4, FMC1-LUC7L2, MRPL15, TXN, TIMM23, UBIAD1, NAA20, TSLIG3B, BTF3, POLA2, NDUFB8, POLR1E, NDUFS8, ZC3H8, TSEN54, CMPK1, RPF1, PPP1R15B, EWSR1, NDUFA11, RNH1,
RTTN, MRPL36, GTF2E2, RPL28, TERF1, MNAT1, SARS2, SART1, RNF8, RNMT, MRPS5, INTS1, NDUFB6, NDUFA6, OR4F4, PSMC6, MED7, INTS4, MRPL57, GINS3, EEF1A1, FAM86B1, MCMBP, SMG5, PRPF4,
EIF4A1, MLST8, ACTR6, REXO2, PKM, FARSA, ACTR8, PSMC1, GRB2, JAZF1, PARS2, TRIT1, CHORDC1, ARGLU1, MAPRE1, NDUFAF3, BUB1, FIP1L1, NRF1, PPP1R7, WDR73, MRPL35, EAF1, NRDE2, EIF2B4,
ISCA2, PRMT5, MRPL9, ZNF559, GTF2F2, XRCC3, EIF2B5, MAT2A, UBA3, GTF3C6, CSTF3, INTS13, HDAC3, EEF1G, MRPL27, GTF2H1, NUDCD3, NUP43, IFITM3, SEC63, ATP5F1E, MCM3, MRPS12, KAT8, AARS2,
NOC3L, EFL1, NAPA, PRELID3B, KTI12, CPSF6, MRPS34, TOPBP1, ATP5MF, CDK11A, LARS1, MVD, EP400, FNTB, MED9, HNRNPL, AFG2A, CCNB1, POLD2, NDUFB9, AKIRIN2, ZNF492, CCNK, DNAJA3, RPS27,
XRN1, CCDC86, RANGAP1, AGAP6, ELP2, PPARGC1B, UQCRFS1, ZC3H18, NUDC, NDUFAF8, FERMT2, SIN3A, GGTLC2, STIL, RBBP4, CEP192, GTF2H2C, TFAM, PSMD2, VPS13D, LSM10, DCTN5, PPP1R11, WDR24, MVK,
MRPL55, PPP1R2, DDX59, PLK4, ZBTB35, BAP1, SLC7A6OS, EIF3H, UTP6, CDC42, NRBP1, MTG2, THAP11, EIF6, SKIC8, EXOSC9, SPC25, TOMM20, SEM1, MTG1, RAD51D, RPUSD3, C19orf53, VIRMA, GTPBP10,
RPE, NDUFS2, ESS2, OTOP1, GTF2A1, MED28, AGAP5, TEX10, THOC5, E4F1, CENPA, IMPDH2, RPAP3, MCM6, TEAD1, ATP6V1C1, RBBP8, POP1, UBE2D3, EXOSC1, SDHC, SNRPB2, MRPL51, UPF1, WARS2,
MRPL22, NUP88, NDUFAF1, PLA2G10, PABPC1, HECTD1, SRRT, MIS18BP1, MOCS3, NELFA, HJURP, HSF1, DCTN2, NAA25, ATP5F1C, DDX5, COX10, PTCD1, NDUFB4, NUP98, TMEM258, MRPL23, FAM25G, CINP, HYPK,
HAUS8, CTU2, SEC61B, RRP9, WTAP, SNUPN, SETD1A, TACC3, TKT, UTP18, MRPL3, SRP68, CIAPIN1, NDUFB10, RPL30, DHFR, SPCS3, MRPL2, INTS6, PET117, UQCRQ, NFYC, U2SURP, RIOK1, PPRC1,
PDAP1, RPP38, HMGCR, DNAJC21, SNIP1, HGS, RARS1, MRPS9, OPA1, NUP107, ARPC4, LSM5, CSNK1A1, YAE1, ORC1, POLG2, DDX27, PIK3R4, NOM1, CCT7, GJA3, HMGN2, GRSF1, XRCC5, PRPF39,
TPRKB, ZNF254, MIPEP, ANKRD20A2P, MRPL47, ALG1L1P, GLRX5, ITGB5, PPIL2, CLSPN, RPS19BP1, CRKL, AASDHPPT, DSN1, MED6, SDHA, SUPT4H1, TAF8, MRPS18A, WDR70, PWP1, MRPS22, MARCHF5, SEC16A, CCDC59,
NPM1, STX18, CENPH, CEP131, SNAPC4, EMC7, ARF4, WDHD1, COX17, GALP, OSTC, RFC4, ANAPC5, FASTKD5, UTP23, MEPCE, USP39, SLC25A26, SRP19, RPAP2, RPL7L1, RPL17-C18orf32, EXOSC3, ICE1, YEATS4,
HEMK2, THAP12, ANKRD49, BUD13, SMG6, CLUH, YTHDC1, PSMG3, NDUFA2, THOC1, LENG8, MRPS7, NSUN4, BARD1, LSM3, VGLL3, UTP25, RAD51C, FTSJ3, COX4I1, TUBB4B, VPS51, MRPS18B, FIS1, CUL2,
KATNB1, RGPD6, UBC, HSP90B1, RAC1, MRPS26, URM1, CCDC137, COASY, RUMY2, EPN3, LCE1C, YJU2B, EEF1B2, COA6, NDUFA8, MEN1, RTRAF, UTP11, MRPL14, PRDM10, PNKP, SRPRB, KIF14, ZNG1B,
POLR3E, NBPF3, TSEN34, TRNAU1AP, BRCA1, KRTAP4-2, TUBA1A, TAF1B, PSMB1, NUP160, LSM4, PPIE, RCL1, RBAK-RBAKDN, AQP7, TIMM22, BRAT1, WDR33, NFE2L2, RPIA, PSMC4, SCFD1, INTS7, TAF10, YPEL5,
NOPCHAP1, DDX1, CEP55, XPO5, MRPS11, NPEPPS, ARID2, GTF2H2, RANBP2, KAT5, DDX51, PFN1, MED20, MRPL44, PFDN5, MTRF1L, NARS2, METAP2, CHMP5, TICAM2, CTPS1, TRIP13, DHX36, TBC1D3B, BDP1,
CDC40, TP53RK, MRPS2, HSCB, HAUS4, ZNF317, TPI1, SUGT1, MRPL1, RBM33, PMVK, ADAT2, TIPIN, COA5, CFAP20, SDAD1, ORC5, RTF2, ATP6V1D, PNN, CDC26, RPSA, ZNF574, PPIH, INTS14,
UXS1, GSTT2B, METAP1, ANLN, YBX1, SSBP3, OR5K2, TPT1, DSCR4, MRPS27, BCAS2, NDUFA9, OGDH, PGAM1, UQCC2, ZNHIT6, NUBP1, ATF4, CARS2, ANAPC10, SKA1, TAF2, INTS8, CEP85, DDX28,
COX15, TFB1M, MYBL2, SDC1, H2BC11, COX5B, SERBP1, NOTCH2NLA, RNPS1, TIMM9, NOL8, DNAJC8, PCYT1A, C1D, POLG, EIF5A, KNL1, KANSL2, H3C13, POU5F1B, MRM3, MRPL37, CENPE, ORC3, DCPS,
NOA1, EEF2KMT, PPP1R12A, IER3IP1, GET3, C9orf78, NUP153, SLC7A8, RNF14, IPO13, WDR26, ATP5PF, TMEM242, ZCRB1, NDUFS7, JMJD6, BCAR1, RFK, MRPL46, PAF1, TRUB2, MYO1H, KANSL1, CCAR1, ACTR1A,
TUBGCP6, ZNF407, SLC35B1, TMX2, NUP62, PPAT, LSM11, XRCC2, CFLAR, RMI1, NAF1, NPAT, TEDC1, RPS5, CEP43, NDUFAF7, NDUFC2, NDE1, INS, RPL41, SUMO2, KIFC2, COX5A, SPCS2, STARD7,
PPIL1, UQCR10, ZNF284, NUDT4, GLE1, GET1, IFT70A, SLC4A7, TMEM167A, ALYREF, SPRTN, SRCAP, HSD17B12, NOLC1, LRRC37A3, FH, EXOC3, FXN, EMC1, UFC1, TYMS, ICE2, HAMP, UNC50, REV3L,
TSFM, ZNF676, CENPT, DHX16, EIF4B, MRPS10, TBCE, DIAPH3, CHMP4B, KRTAP5-7, RCC1L, NOC2L, MED26, MRPL19, IPO9, URB2, AATF, GCN1, NDUFA10, NDUFC1, ZNF253, RNF20, VPS35, ZNG1C, DCTN4,
ACTR1B, HDAC4, CLPB, NFYB, TRAIP, CUL3, MRPS17, GTF2H3, GSDMA, ERAL1, RBM42, DDX6, NDUFB7, ZFP69B, TTF2, ZFC3H1, KIF15, MRPL54, CHCHD2, COX11, COG4, AAMP, ATP5MG, FAM32A, PPA2,
SPATA31A6, PRKAR1A, TCERG1, FGF10, BTF3L4, MON2, MTERF4, METTL3, METTL1, EGLN2, COPE, NDC1, PDE4DIP, DCTN1, ISG20L2, ASH2L, COG2, XYLT2, UBE2H, UBA52, COQ7, ASPM, BLTP2, UBE2C, STRAP,
GOLGA6L6, GFM2, SEPHS2, TAF12, RPUSD4, CHMP7, RANBP3, TENT4B, GTF2F1, NUP54, ZBTB17, NDUFAF4, NCAPH, NSMCE3, ETFB, ZBTB7A, RTF1, COA3, VEZT, RPRD1B, ILK, MKNK1, MRPS28, HS6ST1, FRG2,
ORC4, NAA35, GTF3C5, DBF4, MIOS, GATB, NDUFV2, UBE2G2, GTF3C2, GATC, SYT1, DDX19B, MANF, SPRR2G, ZSCAN20, RAB7A, MRGBP, PTPA, TOP1, PYM1, PTAR1, CBX1, PRAMEF17, GOLGA6A, MRPL58,
ARPC3, DNM2, CENPC, CWC25, INTS15, IFITM2, 729574, TRA2B, PISD, MTRFR, ACTR10, PTBP1, MRPL24, DPM2, MRPS18C, TUBD1, COX18, SPTLC1, MT2A, PAK2, MZT1, NUP214, DDX52, SPAG5, NCOA4,
GAR1, NSMCE1, MRPL40, CDK12, BCCIP, FAM133B, TEFM, RNF4, NHLRC2, NUFIP1, NKAPD1, NCKAP1, FOXM1, GTF3C1, PPTC7, RRAGC, YY1, PRKRIP1, CS, VPS39, RPL13A, ZNF236, APC, JTB, CDK5RAP3,
CEP152, SPRING1, NDUFA5, COX6A1, DLD, NDUFS3, NOL7, MYH9, PPAN-P2RY11, LSP1, SNRNP48, PDPK1, COX19, DDX19A, NDUFA3, CDK2, EIF3J, CXCL14, NUP155, DHX9, SLBP, RPL36AL, TIMCC, TMEM184A, GTF3C4,
TMED10, CTR9, WAPL, SCO1, H2BC13, GPAT2, GEMIN7, PUM1, CCDC174, C6orf136, NBPF11, DIMT1, SEC62, CIT, POGZ, MRPL48, WAC, METTL17, RBX1, BRCA2, MAEA, DICER1, BET1, CHLSN, PPY,
WDR46, SPDYE1, DARS2, OSBP, HSPE1-MOB4, PUS1, OR2M3, ARGFX, GLMN, NDUFV1, DDX46, TRIP12, CKS1B, ZRANB2, MICOS13, TRIR, YIPF5, PSD4, TRIM37, PRODH, OR1J1, FOXRED1, KLHL12, NUP58, RPL29,
PELO, VPS37A, AURKAIP1, STON1-GTF2A1L, OR1E2, GADD45GIP1, UNC45A, EMC4, UBQLN4, FBLIM1, MYB, ACAD9, SAMM50, HNRNPR, PDCD7, NUP35, RAD52, ADAR, SRP9, ZNF468, KRT8, NSL1, NPIPA5, ZCCHC9, YME1L1,
ELOC, IST1, CENPP, ARPC2, CFL1, ZFP90, NUBPL, CPNE7, COG1, LAMTOR2, MAD2L1BP, HAX1, PRCC, UROD, UFSP2, ACLY, RNF168, MIS12, SLC30A9, BMPR1A, NPIPA1, INTS2, NDUFB2, DNTTIP2, CYFIP1,
POLR3D, MAPKAP1, DPH2, ATIC, PRAMEF6, NR2C2AP, POP4, KRT10, MRPL50, RPN2, TNPO1, TAF4, PC, TRMT5, PET100, SMARCE1, CRIPTO, IBA57, SCO2, ERCC3, MST1, PBRM1, DLG1, TAF1A, TOE1,
ODR4, UBR5, TRMT6, USP7, PSTK, CNOT1, CCDC144NL, HCRTR1, DDRGK1, TRPV3, HOXD13, AMD1, ATPAF2, HLA-C, PAPOLA, LIAS, PPP1CB, PALB2, RNF40, ATP5MF-PTCD1, TRAF2, SURF1, KLC2, COX6B1, VPS4B,
GOLGA8K, NSRP1, PARL, SHLD1, DLGAP5, PDCD6, EPC2, HEATR3, H2AC20, PPIA, POLE3, ZNF382, ACHE, TUFM, USF2, ZNF728, PLEKHG3, FNTA, TNNT1, PI4KB, POT1, MTERF3, FPGS, TMED8, CNN2,
SCAF1, POLR2M, KIF18B, WDR36, ALDH8A1, VPS54, GLRX3, NBEAL1, STIMATE-MUSTN1, LINC03124, H2AC12, COQ5, ZFAT, DENR, MRPL30, WSCD2, SCRT1, FOXD4L6, PDCL, ING3, TBP, KLHL11, PTPN11, ITGB7, MEX3A,
CNOT9, LOC7795, EXOC1, FDX2, EXOC4, GRAMD1A, GAK, KRTAP10-11, BRD8, CAMLG, SH3RF2, DOHH, CTDNEP1, SLC3A2, H2BC18, LAMTOR4, H2BC6, FBXO28, CLPX, HTRA2, OXSM, HAPSTR1, GYS1, CORO7-PAM16, DCAF6,
USP18, SLC7A5, BNIP1, ZNF442, VPS16, TACO1, CSH2, BTBD9, SUGP1, GABPA, CHCHD3, NDUFB5, DUXA, RMND1, TSC22D2, DMAC1, NPB, ARL4D, NUMBL, SUDS3, STAT5A, SYT5, TIMM29, TUBE1, ZNF816-ZNF321P,
ANKS6, ANTXRL, CPOX, TNNT2, ELP4, LENG1, CADM4, TAF1D, UQCC1, DPH1, NPHS1, FAF2, PNO1, PRUNE1, RPL35A, ACD, TIMMDC1, DPY30, GTF3C3, FOXL2, MCAT, HMGB1, ARID3A, PPP6C, GABPB1,
ACACA, THUMPD1, PIGV, TRIM49C, FOXK1, ANAPC13, NUCB1, EIF4G2, MTRNR2L8, OR2T29, CYP2A13, ENSA, NGDN, MRPS30, YPEL1, POU1F1, PAICS, DPH6, ATP5PO, LAMTOR3, HOXB9, WBP1L, UBALD1, STRIP1, TXN2,
MRE11, USP17L5, TEN1, VCL, PSMD8, WDR25, HSPA14, WDR86, C1orf216, EDC4, NASP, KRTAP19-3, PXN, CCNL1, POTEI, KIF18A, TMEM127, CEBPB, HNRNPA2B1, MCRS1, SPTSSA, TRNP1, IGSF3, SAP130, TECR,
PPIAL4D, MAP2K7, PFAS, OR2A4, HIRA, ECSIT, CWF19L2, SEPSECS, PARN, ABT1, RGPD2, KCNC3, TIPRL, TEDC2, AKIRIN1, DUSP12, CFDP1, ANKRD36, COQ2, SLC7A1, ELAVL1, RSRC2, RBM5, PRPF18, CHTF8,
OR8D1, ATXN10, AGBL4, SMC6, TSLIG1, RICTOR, PPM1E, STRN, SLC25A46, CFD, PPP2R3C, RHEB, MTFMT, ADRM1, GPR17, EIF5B, EPC1, SRRM2, SPDYE2, NUMA1, IFNLR1, SLC25A19, SINHCAF, MGAT1, VPS52,
TCOF1, RNASEH1, OR1D2, RRP36, OR4F21, BIRC2, OR2T33, SIGLEC6, DHX38, FECH, WDR4, TAF3, SUCO, SLC4A5, USP37, FCGR1BP, H3-3A, H2AC4, CCL4L2, ACIN1, DOCK7, OR7A17, CCDC12, FSAF1, MED27,
RBM15, EIF1, GART, NFYA, NDUFAB1, CHGA, SSB, PTTG1, EEFSEC, ZNF138, OR2T5, RNF5, HUS1, NOS1AP, CHMP1A, PSMG1, LAMTOR1, AHCYL1, ACTR3, DNMT1, FAHD2B, KHDC4, FRG1, H2BC4, TOR2A,
C3orf38, TADA2A, PRRC2A, NEUROG3, ZNF763, KLHDC8A, KIF20B, COX16, FAAP20, DOLPP1, POLR1G, SIMC1, SLX9, CRAMP1, SDHAF2, DYNLL1, ZFTRAF1, CROCC, MED25, MYADM, TUSC2, CLASRP, PSMG2, SETD2
